Gene list: Foreskin Lacking P130 Doxorubicin GSE128711 1
Species: Homo sapiens
Database: Enrichr library RNAseq Automatic GEO Signatures Human
Study: GSE128711
Set type: genes differentially expressed between conditions of a GEO RNA-seq study

Up-regulated or higher (250):
ABCC9, ABHD8, ABI3BP, AC006011.4, ACAN, ACD, ACOT1, ADAT1, ADCK2, AJAP1, AKAP12, ANGPTL4, ANKRD1, AP4M1, APEX2, APOE, ASF1B, ASPHD1, ASRGL1, ATP10A, AUTS2, B3GNT5, BCL7A, BEX1, BRME1,
BRPF1, BRSK2, BST2, C11orf71, C19orf48P, C1QTNF2, C21orf58, C3, CABLES2, CAMK2N2, CCDC71, CCL2, CCNE1, CD274, CDKN2A, CELSR3, CERS1, CGAS, CHERP, CHI3L1, CHRDL1, CLMB, CLN6, CMPK2, CNP,
COL15A1, COXFA4L3, CPE, CPXM1, CSF3, CSTF2T, CTC-454I21.3, CTD-2192J16.17, CTD-2574D22.6, CTNNBL1, CXCL2, CXCL3, CXCL5, CXCL6, DCTPP1, DYNC2I2, E2F1, EDNRA, EFS, EGFL6, EPPK1, EPSTI1, ESM1, EZH2, F12,
FAM171A2, FBLN7, FBXO46, FCRLA, FJX1, FNDC1, FNDC10, FOXE1, FOXL1, GALNT16, GAREM2, GGT5, GLIPR1, GNA14, GNAO1, GPKOW, GPR37, GPRC5C, GRK2, GRM2, GTF3C5, GUSB, HAND2, HES4, HIRIP3,
HLA-DPA1, HNRNPF, HS3ST3A1, HSD11B1, HSPB6, HTR1B, IDH2, IFI35, IGFBP2, IL11, IL6, INHBA, ISG15, ISG20, ITGA7, JOSD1, KIF26A, KLHL26, LAMA1, LRRC17, LRRC20, MAPK8IP2, MARCKSL1, MAST2, MEDAG,
MEGF10, MEIS1, MELTF, MESP1, MGST1, MIF, MLKL, MMP3, MOV10, MPP2, MRGPRX3, MX1, MYC, MYO19, NCAPH2, NDUFC2-KCTD14, NFIB, NGF, NOC4L, NPIPB4, NSUN5, NT5C1B, NT5M, NUBP2, NUP210,
NUS1P1, OAS1, OAS3, OASL, OLFML1, OTULINL, PAG1, PAQR4, PCLO, PCSK1, PDXP, PEG10, PENK, PFKP, PIANP, PLA2G4A, PLEK2, PNMA2, POMGNT2, POSTN, PPIF, PPM1G, PRMT2IP, PROB1, PSMB9,
PSPC1, PTPRN, QNG1, RAMP2, RAP1GAP2, RARRES2, REXO4, RFC2, RFLNA, RHBDL3, RHEBL1, RHOJ, RIBC2, RIN3, RIPK4, RNF126, RNF144B, RP11-404P21.8, RSAD2, SDF2L1, SEMA3F, SERPINA9, SERPINB2, SFRP2, SIX1,
SLC25A28, SLC25A29, SLC39A8, SLC43A3, SLC68A1, SLC71A3P, SLFN13, SLX1B, SOD3, SP110, SPINDOC, SRGAP2D, SRGN, ST3GAL4, ST6GALNAC5, STEAP1B, STK26, STRIP2, SUSD2, SYT16, TBX15, TGFA, THAP7, TMEM158, TMEM179,
TMEM201, TMEM54, TNFAIP3, TNNT1, TRAF3IP2, TRMT2A, TRPC6, TUBG1, TYMS, UBA7, UBALD2, UBE2F-SCLY, UCK1, USP37, UTP4, WTAPP1, XAF1, XRCC3, ZC3H12A, ZC3H12C, ZDHHC12, ZFYVE28, ZNF185, ZNF282, ZRSR2P1

Down-regulated or lower (250):
GLS, CFH, PPFIBP2, ZNF804A, CHRM3, COL6A3, CYBRD1, PTCHD4, FTH1P15, ADAM10, NSMAF, CSDE1, SEL1L, C17orf107, VPS53, RB1CC1, ASH1L, SERINC3, RPS6KA6, ACP5, HOXA13, MME, CTBS, F10, MEGF8,
ARL15, RAB22A, PCDHGA6, PCDHGA11, AL022067.1, CETN2, HSPA5, VAMP4, FBXO3, DPP4, PDZD2, ITGA8, ITGA4, C4A, ZMPSTE24, FBLN1, SH3BGRL, ADGRG7, PPM1H, SCAF11, MT-ATP6, AKAP6, PLCD3, MEGF6, ADGRA3,
RNF150, ASB5, MT-ATP8, SLC7A11, NDUFV3, FIBCD1, CCNG2, FAP, PAM, TGOLN2, MT-CO2, MT-ND3, NEO1, MT-ND2, SLC38A11, ASAH1, SYT14, RP11-761N21.2, COLEC12, HTRA1, CLEC2D, SMARCA2, PRKAR1A, SPON2, NBR1,
AC010970.2, CPXM2, PCDHB16, HMCN1, TENM3, FRY, GALNT6, SEPTIN11, KTN1, MAP3K7, EXOC6B, SLC38A1, SLC6A6, HGF, PCDHGA10, TENM4, MT-ND5, PCDHGC3, CDV3, SLC38A6, MT-CO1, RHOBTB3, FBLN2, LRP1, RYK,
SPSB2, CD302, FAT1, TMEM87B, MTCO1P12, ARL6IP5, SAMD5, FNDC4, PDGFRB, NMT2, ARSG, FAT4, HSP90B1, ANKRD42, ENPP1, CKS1BP3, PABPC1, PCNX1, TWSG1, MT-ND4, MMP11, PCDHB2, DYNC1LI2, TSPAN7, LMAN1,
ATP7A, MXRA5, DCN, PAMR1, AC008810.1, COL12A1, MAP1A, ARMC9, TMEM130, COL11A1, PIK3IP1, PCDHB15, PTGFRN, L1CAM, ATRN, ATP8B2, TMX3, SLC16A4, MT-ND4L, SERPINF1, EIF4G2, OLFML3, RP11-466H18.1, LRRC75A, CTSK,
IGFBP4, FKBP7, SEC31A, LMAN2L, TMEM50B, ALX1, MYO5A, ZNF536, NFIA, AHNAK, CD109, TBC1D4, MASP1, PIK3C2A, GOLM2, PCDHGA9, SEMA3D, GIT2, COMP, LYST, AP2B1, MT-CYB, PDZK1, PCDHGB7, MYO6,
CAMK1G, DOP1A, RCAN2, ATP10D, WASHC5, CPZ, DMKN, ITGBL1, HERC1, ELMOD2, MAPT, TMED10, PSD3, GLG1, PREPL, WFDC1, CARNMT1, ATP9A, GOLGA4, EXTL1, TBCK, MT-CO3, CPNE8, DNAH10, SFT2D2,
SEMA5A, SH3GL2, CDC50A, KIN, UFM1, ERMAP, ATF6B, TUBB2BP1, TM9SF2, UGGT1, SEC62, NAP1L3, ZFP14, AL135745.1, SCD, MAN1A2, SEMA6D, MTND4P12, LRP6, VAT1, LAMA2, MTND2P28, TMEM119, MTATP6P1, PROS1,
DPY19L3, CPNE3, FBLN5, CAMK1D, MT-ND6, GOLGB1, GNG7, IL6ST, LRRN4CL, MYO1D, HSD17B14, PTPRN2, ZC3H12B, FABP3, SLC22A15, PTPRS, SLC17A5, LMF1, PCDHB3, ITPR2, IDH1, VPS8, PJA2, RP11-665C16.9, ADAMTS19
